# A549 ZM 447439 1ΜM 24H

Organism: Homo sapiens
Source: Enrichr library Sciplex Drug Perturbation Signatures 2025
Set type: genes differentially expressed after treatment with a drug or compound
Resource: https://jaspar.elixir.no/

Up-regulated or higher (499):
ABCC1, ABCC2, ABCC4, ABCG2, ABTB3, ACTN4, ACTR3, ADAM9, AGFG1, AGMO, AHNAK2, AK1, AKAP10, AKR1B1, AKR1B10, AKR1C1, ALDH1A1, ALDH3A1, ALPK1, AMBRA1, AMIGO2, ANKFY1, ANKRD13C, ANKRD23, ANKRD30A,
ANKS1A, ANO6, ANTXR1, ANXA2, AOPEP, ARHGAP18, ARHGAP24, ARHGAP32, ARHGAP35, ARHGEF12, ARMC9, ARMH3, ASAP1, ASPH, ASTN2, ASXL2, ATL3, ATOSA, ATP2B1, ATP2B4, ATP5F1A, ATP6V0D1, ATP9A, ATRAID, ATRX,
ATXN1, ATXN10, BABAM2, BASP1, BAX, BCL2L1, BICC1, BICDL1, BMPR2, BNC2, BPTF, CAMKMT, CAPN2, CAPZB, CASK, CAV2, CAVIN1, CBFB, CBR4, CCDC85C, CCND3, CD38, CDC50A, CDIN1, CDKL5,
CEACAM6, CEBPZ, CEMIP2, CEP89, CERS6, CHD6, CHD8, CHD9, CHST11, CHSY1, CIAO1, CLHC1, CLIP1, CLIP2, CLOCK, CLPTM1, CLPTM1L, CLU, CNNM2, COA1, COL4A4, COL9A1, CORO1C, COX6C, CPLX2,
CPNE4, CPPED1, CSAD, CSPP1, CST3, CSTPP1, CTSL, CTTNBP2NL, CUEDC1, CUX1, CXXC5, CYB5B, CYFIP2, CYP24A1, DCBLD1, DCP1A, DDOST, DENND10, DENND11, DHCR7, DHX8, DICER1, DMXL1, DNAJC24, DNM1L,
DNM2, DNM3, DOP1A, DPH6, DRAM1, DRAP1, DST, DUSP5, E2F3, EGFR, EIF1, EIF3K, EIPR1, ENAH, EPB41L1, EPHX1, EPS15L1, EXOC4, EXOC6, EYA4, FADS2, FAM222B, FAM227A, FASN, FBLIM1,
FBXO11, FBXO22, FBXO28, FDFT1, FDPS, FGFR1, FLNA, FLNB, FLOT1, FNBP1, FOXA2, FTO, FUCA2, G6PC3, GALM, GALNT1, GALNT10, GCLM, GCNT2, GCNT3, GDE1, GDF15, GFOD1, GGA3, GGT1,
GIPC1, GOLPH3, GPAA1, GPC6, GPR135, GPRC5A, GPX2, GRAMD1A, GRAMD1B, GSK3B, GSPT1, GTF2I, GTF3C1, HAVCR1, HDAC8, HEATR5A, HEATR5B, HECTD4, HHAT, HIBADH, HIF1A, HIRA, HMGCS1, HMOX1, HPCAL1,
HSD17B12, HSD17B14, HSPG2, IDI1, IFFO2, IFT81, IGF1R, IGF2BP2, IGF2BP3, IGFBP4, IGSF11, IKBIP, IMMP2L, INO80D, IP6K2, ITFG1, JKAMP, JMJD1C, JUP, KANSL1, KATNIP, KCMF1, KDELR1, KDM2A, KDM3B,
KDM4B, KDM6A, KIAA1671, KIF16B, KIF21A, KIF2A, KRT18, KRT7, KRT8, LAMA5, LASP1, LDLR, LHFPL2, LIMK2, LIMS1, LMNA, LPCAT3, LPIN1, LPP, LRP10, LRRC69, LTBR, MAML3, MAN1B1, MAP1B,
MAP3K1, MAP3K8, MAP7, MBD5, MBNL1, MBTD1, MBTPS1, MCU, MDM2, MECP2, MEGF9, METTL15, METTL8, MFGE8, MGST1, MGST3, MIA3, MICAL3, MINDY2, MPG, MRTFA, MRTFB, MUSK, MVP, MYADM,
MYO10, MYO1B, MYO1E, MYOF, NAA25, NAV3, NCK1, NCOA3, NDRG4, NFE2L2, NFKBIB, NIBAN2, NKAIN3, NPEPPS, NPRL3, NR2F2, NR5A2, NRCAM, NRG1, NRIP1, NSRP1, NUP205, NXPE3, OAZ2, OSBPL10,
OSBPL9, OSMR, PACS1, PACSIN2, PAK4, PALLD, PAPOLG, PAPPA, PARD3, PARN, PARVB, PAWR, PCDHB16, PCLO, PCNX4, PDCD6IP, PDE3A, PDE4B, PDK4, PDLIM5, PDSS2, PHF14, PHLDA3, PI4KA, PIGL,
PIGU, PIP5K1A, PKM, PKN2, PKP4, PLD3, PLS3, PON1, PPP4R3B, PPP6R3, PRKCA, PRKX, PSMB5, PSMD13, PSMD4, PSME4, PTEN, PTGR1, PTMS, PTP4A1, PTPN14, PTPRG, PTPRJ, PTPRK, PTPRM,
PTTG1IP, RAB10, RAB40C, RAB7A, RAD9A, RALA, RBFOX3, RBM47, RBM6, RETREG3, RFX3, RFX7, RGS20, RNF115, RNF216, ROBO1, ROCK2, RPS3, RSPO3, RTN3, RUSC2, S100A4, SAP130, SASH1, SBF2,
SCAPER, SCD, SERPINE1, SETD5, SFPQ, SFSWAP, SFTPA2, SHLD2, SHMT1, SHOC2, SHROOM3, SIK3, SIL1, SIPA1L3, SKAP2, SKIL, SLC2A1, SLC35B4, SLC35D2, SLC35F3, SLC35H1, SLC38A10, SLC39A10, SLC67A1, SLC7A11,
SLC7A5, SLIT3, SMG5, SNF8, SNX27, SOS1, SPACA6, SPAST, SPECC1, SPOP, SQLE, SRGAP2, SRGN, ST6GAL2, ST8SIA4, STAM2, STAT3, STIM1, STK24, STRA6, STX1A, STX8, SYNE1, SYNRG, SYT1,
TAF2, TAF3, TASOR2, TBC1D16, TBC1D5, TBL1XR1, TCERG1, TCF7L2, TEAD1, TENT2, TGFB2, TIGAR, TLK1, TM4SF18, TM4SF20, TM7SF3, TMBIM6, TMCC1, TMEM117, TMEM123, TMEM131, TMEM135, TMEM164, TMEM68, TMPRSS4,
TNFAIP8, TNFRSF1A, TNFSF15, TNKS2, TNPO1, TNRC6A, TNS3, TOM1L2, TP63, TPCN1, TRAM1, TRIML2, TRIO, TSPAN4, TTLL10, TUBGCP2, TUFM, TXNRD1, UBAP1, UBE2H, UBR1, UBR2, UBR4, UGDH, USP25,
VCP, VEZT, VMP1, VPS13C, VPS35, VSIG10, WASF1, WDR25, WNT7B, WWTR1, XIAP, XPO1, XPO6, XRRA1, YEATS2, YWHAZ, ZMAT4, ZNF251, ZNF407, ZNF546, ZNF609, ZNF7, ZNF708, ZSWIM9

Down-regulated or lower (500):
REEP3, SH3D19, CACNA2D1, PRKDC, FBXO17, XPR1, SNRPB, ELOVL5, SKP1, GOLGB1, HNRNPU, TPR, NR1D2, GFPT1, DCAF7, GCLC, ENO1, METTL16, RBM41, LRPPRC, SMC3, EXT1, FGG, FOXP1, CP,
GPHN, STRN3, ROCK1, RHOT1, KIF1B, CACNA1D, FYCO1, PDIA5, LNPEP, DDAH1, NAP1L1, EFTUD2, GTF2F2, FBXW7, TSC22D1, RPLP1, RPS6, RBL1, ARHGAP12, AKAP9, TM4SF4, ZBTB35, DOCK6, RNASE1, OGDH,
FILIP1, AKAP12, PCYOX1, NT5DC1, RRBP1, SMCHD1, TFPI, PLCB1, RAD18, UGGT2, UBA2, MTUS1, DYNC2I1, PSEN1, TBC1D15, ST3GAL3, KRIT1, TET3, MUC5AC, MAP3K20, ACOT7, BCLAF1, SLC39A11, PPP2CB, KANK1,
ALDH3A2, RNF145, CNTNAP3B, BCAS1, EZR, PIK3C2A, BIRC6, USP9X, GLYR1, AP3B1, UBE2O, CSGALNACT1, ARIH2, PITPNC1, GRB10, HELZ, PCNA, MACROD2, HECW1, SPATS2, WWP1, RPL29, PAN3, ZBTB20, CRK,
RAP1GAP2, POLA1, PNPT1, SMIM44, FGB, ERC1, UBE2M, RAD51B, GPATCH8, DNAH14, FNDC3B, HSP90B1, ARID1B, GINS1, CAPNS1, PDZD8, PLCXD3, PLAUR, KIF13B, WNK1, R3HDM1, USP3, CLASP1, SMOC1, FAF2,
SRFBP1, AVPI1, CKAP5, TMEM120B, RPS6KB1, RABGAP1L, ASH1L, DSG2, ATE1, SMG1, RTTN, CNKSR2, LARGE1, UACA, TAF15, NUBPL, FTL, RPL18, HSPA9, DARS1, UBAP2, ARID2, ABTB2, FAF1, RSL1D1,
IL6ST, EIF3A, ZNF638, FCGBP, STRN, PDE7B, USP32, SEC23A, RHPN2, P3H4, PLEC, KMT5B, TMPO, RNF213, RPL38, EML4, PPP1R12B, DIS3L2, NECTIN2, EFL1, TOP1, RIOK3, ITGB5, ABLIM1, SETDB1,
MYO18A, SPIDR, UBE2K, IGF2BP1, CRIM1, EEF1D, RPN1, TUBA1B, KHDC4, TPX2, DHDDS, SF3B2, PCDH9, NUDC, CDK19, CALU, EHBP1, TANC1, CCDC14, KMT2A, RANBP2, DNAJC7, SMC6, RPS9, PCSK6,
LGR4, MIS18BP1, AKR1C2, RNF111, CKAP4, GTF2IRD1, SPAG9, NUCKS1, GRN, NCAPD2, KRT81, SH3PXD2B, HNRNPR, NOP58, SEPTIN6, YY1AP1, STT3B, PTER, IPO7, PHLPP2, OGA, SMAD3, ABCC3, RABL6, ATXN2,
GMPS, TOP3A, LUC7L, CD63, EMSY, TOPBP1, MGLL, FSTL4, NRP1, NUMB, SMC4, SERINC5, FNBP4, ZNF207, PPP2R2A, PABPC1, TMOD3, DENND5B, ELF2, LONP1, PDE8A, P4HB, TMTC2, WDR26, POLR1A,
CA12, VPS72, CORIN, PDE7A, SPTBN1, PDS5B, CSNK1A1, DIP2B, N4BP2L2, BAZ2A, XBP1, YWHAQ, FIGN, SRRM1, SPNS1, ETFA, PTPRF, GATAD2A, HSP90AA1, UBE2R2, SCARB1, SLC12A2, UBE2B, PTMA, RPLP2,
ARID4B, CFLAR, DYNC2I2, DNAJC5, WWOX, CLNS1A, TRPC4AP, GBE1, ATAD2B, LRP6, CHD4, EMP2, RPS16, NHS, SLC6A6, LGALS3BP, MTDH, BRIP1, RORA, HNRNPD, MUC5B, LARP4B, RASAL2, THSD7A, PDE4D,
KLHDC10, GAPDH, UNC13B, FANCI, PRKD2, SNRNP200, SNRPD2, BRCA1, SMARCC1, LAMB1, LDHB, SH3RF2, CCDC138, TRAK1, LOC112694756, C2CD5, PLEKHH2, CTBP2, CD55, STAG2, RPL7, ZNF398, PRDX1, ZNRF3, ESYT2,
AGAP1, LIN52, PPIG, KLF13, PPP1R13B, VPS13D, GON4L, RPL7L1, PSPC1, CACUL1, RSF1, RPS6KA3, TNRC6B, EEA1, KYNU, MYLK, TRPC1, AGPAT5, LUC7L3, ARIH1, FGA, NUCB1, TRIM28, PIKFYVE, PHF20,
ZCCHC7, HM13, PRPF8, TAOK1, HIP1, COPA, DHX57, SAMD5, DAPK1, BMPR1B, TXN2, SEPTIN9, HDLBP, BICD1, CNOT10, GLG1, PARK7, MRPL13, VGLL4, UBE3C, DENND5A, EGLN1, LRBA, MLLT10, SESTD1,
SEC16A, DIAPH3, NDFIP1, MED13L, CPT1A, GPCPD1, ARHGEF28, MAP4K3, DDX46, ERP29, WDHD1, PLCB4, RBM23, TJP1, LIMCH1, AFF4, COG5, AFG2A, CDC42BPA, TMEM87A, KIF13A, CANX, IPO9, CLMN, DOP1B,
ANKRD27, GNB5, MKI67, THRB, AKT3, UBE2I, PHACTR2, FGL1, MYO6, FOSL1, FBXL20, CMSS1, MED13, PITPNA, KPNB1, CDK13, SLC33A1, IMMT, ELL2, ARF4, HNRNPC, SRRM2, RPS8, GRID1, THOC2,
NBAS, IGFBP3, ATAD2, RARRES1, USP34, RPS5, PRKCSH, TAOK3, DNAJC1, PDXDC1, NAP1L4, GSTCD, ARHGAP26, GSR, SEC63, WWC1, TSG101, PMEPA1, FN1, RPS21, RSBN1L, PTP4A2, CAND1, WAC, NCAPG2,
BTBD7, RPL32, RPS11, FARP1, DPY19L1, ETF1, PHKA2, SNX8, UHRF2, MTR, RAB31, EZH2, JPT1, ARHGAP21, FAM107B, HACD3, BBX, NFATC2IP, MEF2D, YWHAE, KAT6A, ACTG1, MCM4, LCOR, SHANK2,
RBM3, ARHGEF3, COP1, PDE10A, VTA1, GLIS3, RPL4, SLC38A1, ENOSF1, DDX10, NCOR2, TGOLN2, MYO19, ZNF292, ANXA11, PDIA3, CPM, UBL4A, SHTN1, PSD3, AKAP13, RFWD3, PTPRA, NVL, ANKRD11
